Organism: Homo sapiens
Source: CM4AI KOLF21J CRISPRi Gene Perturbation Atlas, Harmonizome

Up-regulated genes (306):
ABCA8, ABHD14B, ABHD17B, ACE2, ACVRL1, ADAM20, ADH7, AGBL4, AGER, AK7, AKNAD1, ALDH3A1, ALDH4A1, ALOX15, AMIGO3, ANGPTL5, ANGPTL8, ANKRD22, ARF5, ARG1, ARGFX, ARHGAP4, ARL4C, ARL6IP6, ARMH2,
ARR3, ASB17, ASB9, ASPDH, ATP1B3, BAG6, BCO1, BGLAP, BLK, BPIFC, BTNL2, C2CD4A, C7orf57, C8orf48, CABS1, CACNA2D4, CALHM5, CASK, CCDC192, CCDC198, CD200R1, CD27, CDH17, CELSR2, CES3,
CFAP99, CHST13, CISD3, CLDN16, CLEC10A, CLEC18C, CLPB, COL19A1, CPA2, CPHXL, CPTP, CREB3, CSF1R, CTSE, CYP3A4, CYP4F12, CYP4Z1, DAAM2, DBN1, DDX49, DES, DLK1, DLK2, DMP1, DNMT3L,
DPH5, DPRX, DUSP23, EBF4, ELAVL4, ELSPBP1, ENG, EPOP, EVPL, EXD1, FAM107A, FAM131A, FAM163A, FAM168B, FAM240A, FAM3D, FCHO1, FCN3, FCRL4, FGFR4, FIMP1, FNDC8, FNDC9, G0S2, GALNTL5,
GATA5, GCOM1, GFI1, GJA5, GLIPR1L2, GLIS3, GLRA3, GNAI3, GNRHR, GPATCH2, GRIN3B, GSTT2, GSTT2B, H3-3B, H3C13, H3C6, HCRTR2, HDAC3, HDAC5, HDHD2, HHATL, HIGD2B, HK3, HMMR, HNF1B,
HPX, HTATIP2, HTR3C, ID3, IER5L, IGFBP4, IL13RA1, IL1RAPL1, INSL3, ISLR2, ISM2, ITK, JAML, KCNS1, KCNT1, KIAA1210, KRABD5, LDHAL6B, LDLRAP1, LGALS14, LHX5, LIF, LMOD2, LOC124902436, LOC124906892,
LPA, LRRC31, LTB, LY6E, LY96, LYZ, MAP6, MARCKSL1, MCCD1, MFNG, MGMT, MMP20, MMP28, MMRN1, MPP4, MTTP, MYOM2, NCBP2AS2, NDUFAF6, NEK9, NEU3, NFE2, NKX3-1, NLRP14, NPIPB8,
NQO1, NR4A3, NRROS, NTSR2, NUGGC, OASL, OR1B1, OR51A7, OR56A4, OTOP3, P2RY13, P2RY2, PCDHA2, PCDHA3, PCDHB9, PCDHGA9, PDCL, PDGFRL, PDK2, PDYN, PFN4, PGAP2, PGBD4, PHYHIPL, PIK3AP1,
PIK3C2B, PIK3C2G, PLD6, PLEK2, PLK5, PMEPA1, PNKP, PNLIPRP3, PNPLA1, POLR3C, POTEA, POU3F3, PPP1R3G, PRB2, PRDM9, PRR4, PRSS57, PTGER1, PTTG2, PYCR3, RAD9A, RAET1G, RASL10B, RBP4, RESP18,
RFX6, RGL2, RHOH, RHOV, RIMBP2, RPSA, SASH3, SCAMP3, SDSL, SELL, SFTPD, SGK1, SGPP2, SHISA8, SLC11A1, SLC16A14, SLC22A16, SLC22A17, SLC22A9, SLC23A1, SLC25A6, SLC28A3, SLC36A2, SLC52A1, SLC6A17,
SLC6A3, SLCO1C1, SMPD1, SNX22, SOST, SP6, SP7, SPACA5, SPDYE18, SPEGNB, SPEM1, SPMIP10, SSC5D, SSTR5, ST18, SYT15, TAFA1, TAFA3, TBX5, TERF2, TEX19, TEX38, TMEM184A, TMPRSS7, TP53BP1,
TP73, TPPP2, TRIM15, TRIM31, TRPA1, TTPA, TUBA1C, TUBB1, TUBB4B, TUBB8, UGT2B15, UTS2, VDAC1, VHLL, VPS37D, WDR45, WDR97, WFDC8, WNT16, WNT3A, XRCC4, ZBED6, ZFYVE19, ZGRF1, ZNF219,
ZNF441, ZNF517, ZNF726, ZNF747, ZNF774, ZNF789

Silenced gene: RBM4
